Organism: Mus musculus
Source: Enrichr library HDSigDB Mouse 2021
Set type: gene signatures collected for Huntington's disease research
Resource: https://www.hdinhd.org/

Genes (65):
Syngap1, Lratd2, Tmem67, Folr1, Cldn1, Sostdc1, Wnt8b, Cpt2, Ccdc39, Spint2, Myb, Cfap52, Mlf1, E2f7, Phyhd1, Bbof1, Rspo2, Otx2, Cimap3, Clic6, Spef1, Dynlrb2, Pcp4l1, Mns1, Prdm16,
Fam81a, Lmx1a, Oscp1, Ttr, Six3, Ccdc157, Bud13, Spa17, Gdf5, Dnal1, Rspo3, Dmrta2, Tmem107, Lhx6, Wdpcp, Calml4, Iqub, Htr2c, Foxj1, Lrriq1, Wdr86, Ezr, Kcnj13, Cyp46a1, Nqo1,
Lef1, Cfap126, Prtg, Trpm3, Ccno, Ecrg4, Iqcg, Lrrc23, Rsph1, Cep135, Gmnc, Ooep, Tspo, Drc2, Enkur

Set: NP1b Neural Progenitor Cell Markers PMID30078729
Study: PMID:30078729
